Gene set: Aniridia-Related Keratopathy Limbal Pax6 GSE139221 1
Species: Homo sapiens
Database: Enrichr library RNAseq Automatic GEO Signatures Human
Study: GSE139221
Set type: genes differentially expressed between conditions of a GEO RNA-seq study

Up-regulated or higher (250):
AASS, ABAT, ABLIM3, AC007192.4, AC027612.6, ADAM15, ADAMTS7, ADRB2, AFAP1L1, AJAP1, AL135787.1, AL358113.1, ALDH1L1, ALDOC, ALS2CL, AMOT, ANKEF1, ANKK1, ANKRD33B, ANKRD36C, ANXA6, AOX1, AP005901.1, APOL2, ARHGEF16,
ARHGEF26, ATP10A, ATP5MC3, B3GNT3, BCL2L2-PABPN1, C14orf132, C3, CAMK2B, CAPN8, CARD6, CD1D, CD226, CD302, CD83, CD86, CDH4, CDYL2, CFAP44, CHD7, CHSY3, CIPC, CLASP1, CMBL, COL4A4, COL8A1,
CPQ, CRIM1, CRISPLD1, CTC-441N14.4, CTD-2331H12.5, CTD-2331H12.8, CXCL8, CYGB, DCTN1, DCTN5, DCUN1D3, DNAAF11, DOCK8-AS1, DRC11, DUSP1, DUSP11, DUSP19, DUSP2, DUXAP9, EEIG2, ENTPD2, ERAP2, EVA1A, FAM89A, FBN2,
FBXO36, FBXO41, FGFR3, FLNC, FOLH1, FRY, FSTL3, FZD8, GALNT10, GBP1, GGA2, GGCX, GHR, GLUL, GM2A, GNPDA1, GPR39, GSDME, HADHA, HOXB7, HOXD8, HPCAL4, HS3ST3B1, HS6ST2, IGF2BP3,
IGFL1, IKZF2, IL12RB2, IL32, IL7, ILK, INO80B-WBP1, IRAK3, ISL1, ITGA1, ITGA5, ITM2C, KBTBD11-OT1, KCNMA1, KCTD14, KRT16P6, LIMCH1, LMCD1, LRGUK, LTB4R2, LY6K, MARCHF4, MED15, MISP, MME,
MROH6, MSLN, MT2A, NAA60, NAGPA, NAPRT, NBPF20, NCAM2, NDUFB3, NEFL, NEMP2, NETO1, NLRP3, NNMT, NOMO3, NRCAM, NUDT16L1, NYNRIN, OXCT1, PAPSS2, PCDH20, PCDHA12, PCDHAC1, PCDHAC2, PCDHB14,
PCDHB15, PCDHB2, PCDHB5, PCDHB9, PCDHGB1, PDCD1LG2, PHACTR3, PID1, PIK3R1, PKIA, PLD5, PLXDC2, POLM, PRKAA2, PTAFR, PTCHD4, PTGES, PTPRJ, PXDN, RAB25, RALGAPA2, RAPGEF3, RBM19, RBMS1, RGMB,
RHOBTB1, RNASE7, RP11-1223D19.2, RP11-124L9.1, RP11-1305N21.3, RP11-500M8.7, RP11-724O16.1, RPL3P4, S1PR5, SAMD4A, SAMD5, SAMD9, SAMD9L, SCEL, SCN9A, SCNN1A, SDC1, SDCBP2, SDHA, SECTM1, SEMA3B, SEMA3F, SERPINB2, SERPINI1, SFXN5,
SKP2, SLC27A6, SLC37A2, SLC46A1, SLC4A4, SLC6A11, SLC7A2, SLCO4A1, SMG1P1, SMG1P4, SNRPN, SP140L, SPX, SRRM2, ST8SIA4, STEAP3, SVEP1, SVIP, SYNJ2BP-COX16, TFCP2L1, TFRC, TGFA, TGFBI, TGFBR3, TGOLN2,
TIMP3, TM7SF3, TMBIM1, TMEM204, TMTC1, TNFAIP2, TNFAIP3, TP53I11, TPK1, TRAP1, TRHDE, TRIM34, TRIM9, TRNP1, TUSC3, UCHL1, UQCC1, ZBED2, ZMYND8, ZNF219, ZNF320, ZNF415, ZNF75A, ZNF812P, ZSCAN32

Down-regulated or lower (250):
ABCA1, AC006116.27, ACSL4, ADAMTS6, ADAMTSL1, ADGRL2, AKT3, AL136097.1, AMIGO2, ANO1, AP1S2, APBB1, APEX2, APLN, APOO, ARHGAP29, ARHGEF9, ARMCX3, ARSD, AS3MT, ATG4A, ATRX, AUTS2, BCHE, BHLHE41,
BICC1, BLOC1S5-TXNDC5, BOLA1, C1QTNF1, C5, CACHD1, CASK, CCNQ, CENPV, CHM, CHMP1B2P, CHRDL1, CIBAR1, CLDN1, COL5A2, CUL4B, CWH43, CX3CL1, CYP27A1, DCP1B, DKC1, DLG3, DNMT3B, DYNLT3, EIF1AX,
EIF4EP2, EIF5A2, ELFN2, ELK1, ENOX2, EOLA1, EOLA2, EXPH5, FAM107B, FAM120C, FAM156B, FAM171A1, FAM181B, FAM199X, FAM20C, FAM219A, FAM3A, FARP1, FBLN1, FHOD3, FTSJ1, FUNDC2, FUT3, G0S2, GALNT13,
GCLM, GJB6, GK, GUCY1A1, GUCY1B1, GULP1, H3-7, H4C6, H4C9, HEPHL1, HIVEP3, HOOK1, HTATSF1, IFITM1, IL17D, IL36G, INHBA, IRAK1, IRX3, IRX5, KITLG, KLHL13, KLK10, KLK5, KLK7,
KLK8, KLRG2, KRT222, KRT23, KRT80, LAGE3, LAMA1, LAYN, LGALS7B, LRIG1, LRP3, MAP7D2, MBTPS2, MCTS1, MECP2, MEF2C, MID1IP1, MID2, MMP7, MORC4, MOSPD1, MOSPD2, MPP1, MT1L, MTM1,
MYEOV, MYH14, MYO5B, NAA10, NECTIN3, NGF, NHS, NHSL2, NKAP, NKX1-2, NMU, NRP1, NT5C2, NUP62CL, ODAD2, OFD1, OVOL1, P3H2, P3H3, PAPPA, PARD3B, PAX6, PCYT1B, PDHA1, PDP1,
PDZD11, PHF6, PHLDA1, PIGA, PJA1, PNLIPRP3, PPARG, PQBP1, PRDX4, PRICKLE1, PSMD10, QPCT, RAB27A, RAB9A, RAP2C, RASIP1, RBBP7, RBM24, RBM41, RBMX2, RFLNB, RFTN1P1, RNF113A, RP11-977G19.10, RP5-1028K7.3,
RPGR, RPL22L1, RPL36A, RUBCNL, S100A8, S100P, SCN4B, SELENOP, SEMA3D, SIX1, SLC16A14, SLC16A6, SLC1A4, SLC25A14, SLC25A43, SLC25A5, SLC27A2, SLC2A3, SLC35A2, SLC9A7, SLFN11, SNX12, SORT1, SPIN3, SRGN,
SRPX, SSR4, STAG2, STEEP1, STK26, STOX2, SV2A, SYAP1, SYT1, SYTL4, TCEAL4, TCEAL8, TCEAL9, TET1, TFE3, TIMM17B, TIMM8A, TLL2, TMEM47, TMSB4X, TNC, TNNI3, TRAPPC2, TRIM2, TSNARE1,
TST, TTC3P1, TXLNG, UBE2A, UGT8, UPF3B, UTP14A, VBP1, VCAN, VIM, VLDLR, VPS26A, WI2-1896O14.1, WNT5B, XIAP, YIPF6, YY2, ZBTB10, ZBTB33, ZFP28, ZFX, ZIK1, ZNF300, ZNF300P1, ZNF334
